Organism: Homo sapiens
Source: Enrichr library LINCS L1000 Chem Pert Consensus Sigs
Set type: genes differentially expressed after treatment with a drug or compound
Resource: https://maayanlab.cloud/sigcom-lincs/#/Download

Up-regulated or higher (245):
UQCRH, S100B, CRYAB, RBM34, CD200, TPM4, SCRG1, ASCL1, ARG1, VCAN, GAS1, FTO, HEPH, TPBG, TXNIP, HSPA2, VSNL1, LDAH, LITAF, RNF11, RNF128, GLB1L2, HS3ST1, MT1E, PEG3,
CKS2, CHRDL1, PRSS16, DNAJB9, GPR37, GINS2, SORD, RPL36AL, FAR2, LMO4, RNASET2, HLF, LY6D, SKAP2, NPDC1, TMT1A, HMGCS2, SATB2, PTPRZ1, HSDL2, HOXC6, NEBL, PLSCR4, DAZAP2, BANF1,
APOC2, CDC42, MYO5C, PRR5L, EAPP, SLC15A2, ANO1, PTPRN2, TUBB2A, RNH1, GABRP, TOMM20, CLEC11A, CCNG1, FCGBP, SCP2, VWA5A, IL17RB, DEFB1, CST3, KLK6, LCN2, MT1X, PDZK1IP1, ZBTB1,
WFDC2, NKX2-2, S100A12, COBL, SERPINB4, CXCL12, YWHAE, EEF1D, MAP2K6, SLC27A2, KRT2, PLK1, CHL1, ARPC3, DEPTOR, APOA2, COLEC11, HP, ABCB1, SH3YL1, GDI2, SALL1, SERPINE2, GLIPR1, SELL,
PGAM1, SDC2, FABP1, TOX3, TYRP1, PIP, CXCL6, CA2, IFITM1, SNAP25, BTG1, SYK, SERPINB3, YPEL5, DLST, SELENOP, GATM, SLC2A3, SH3BGRL, NRN1, NDRG2, NDUFB5, CEACAM5, AZIN1, SERPINA3,
NRGN, ADAT1, PCCB, APOA1, CYBA, IFIT1, PADI2, NUSAP1, PSMB8, GSTZ1, BIN1, CLDN10, PLIN3, DHRS9, KLF10, MT1H, IFT25, GLDC, PCTP, MT1F, ATG3, LEFTY1, RGS2, FABP7, ATP10B,
EIF1AX, HAL, TFF3, EIF3M, CALML4, KDM3A, PRKCB, TCN1, TDRD7, PON2, RBM3, BBOX1, IDH2, COMMD9, ASRGL1, ITM2A, TMEM47, SMC1A, STEAP1, NXT2, UXT, OLFM1, SLC25A5, GSTP1, ST3GAL6,
ATP6V1D, SOSTDC1, GPHN, CCK, AK4, PAH, F2R, RPL36, ZNF277, AKAP7, UGT8, KCNJ16, PTHLH, IRF8, AGT, KRT23, DMAC2L, RBP4, UGT2B28, ID4, MAX, MAGT1, PROM1, IQGAP2, HSPA8,
DRC9, METTL9, IGBP1, DIO2, LAGE3, SOX10, TF, GSTA4, MT1HL1, CRIPT, CRIP1, KLK10, GPM6B, GNAI1, GOLT1B, RHOB, CDH2, LMNB1, HMMR, FERMT1, LYN, PRKAG1, AMACR, KRT1, ETNPPL,
SLC4A4, MATN2, HMG20B, BAALC, SPINK5, PLP1, NDFIP1, BEX1, RBP1, STAR, ENC1, HIGD2A, ZNF706, FGF13, FGFR3, ADD3, AOC1, JPT1, FGFR4, ATP5MC2

Down-regulated or lower (246):
ADAM9, ADAMDEC1, ADARB1, ADGRF5, ADIRF, AEBP1, AKAP9, AKR1B1, AKR1C1, AKR1C2, AKR1C3, AMIGO2, AOC3, ARG2, ARHGAP29, ARNT2, ASAP2, ASNS, ASPN, ATP2A2, AXL, BASP1, C1QA, C3, CAMSAP2,
CCDC92, CD1E, CD40, CD44, CD55, CD9, CDK2AP1, CEBPB, CELSR1, CHST15, CHST2, CILP, CKAP4, CLGN, CNIH4, CNPY3, COL10A1, COL5A2, COL6A3, COLEC12, CPA3, CPB1, CRISP3, CSGALNACT1, CST7,
CXCL10, CXCL2, CXCL3, CXCL9, CYP4B1, DDAH1, DDX10, DEGS1, DEPP1, DKK1, DLC1, DNAJA3, DNAJB6, DNAJC12, DNM1L, DOCK9, DRAM1, DVL1, DYNC1H1, EDNRA, EGFL6, EHD2, EIF1AY, EMP1, EMX2,
ENTPD4, EPHA2, EPS8, ESF1, EXT1, FABP4, FBLN1, FBLN2, FKBP11, FKBP4, FN1, FOXO1, FSTL1, FTH1, FZD2, G6PD, GADD45A, GCLM, GIMAP6, GJA1, GNAS, GPRC5A, GREM1, GRWD1, GZMA,
GZMK, HK2, HLA-DQA1, HSPG2, ID1, IGLL1, IL32, INHBA, INPP5A, IPO13, IRS1, ITGA3, JAG1, JCHAIN, KANK1, KDM5D, KIF5B, KLHL41, KRT13, KRT7, KRT81, LAMA5, LAMB1, LAMB2, LAMB3,
LGR5, LIMCH1, LOXL2, LRIG1, LRP8, LRRC15, LUM, MAVS, MECOM, MEST, MET, MFAP5, MICAL2, MLPH, MMP11, MORC2, MPRIP, MSLN, MTCL1, MXRA5, MYBPC2, MYH10, MYH9, MZB1, NEDD4L,
NEDD9, NNMT, NOAZFP, NUAK1, NUPR1, NVL, NXN, ODC1, OSBPL10, OSBPL3, PDCD5, PDE10A, PDGFA, PDGFC, PFDN2, PFKM, PHF10, PIEZO1, PIK3CA, PLAT, PLEKHM1, PLXNA1, PLXNC1, PLXND1, PMEPA1,
PMP22, POGK, POSTN, PRKCH, PRKCI, PTPRC, PTPRK, PTPRM, PUM3, PXN, RAB11FIP2, REXO2, RFTN1, RGS16, RIN2, RRBP1, RRS1, RTN1, RTN2, S100A8, SCGB1D2, SCGB2A2, SCUBE2, SDC1, SEMA3C,
SFTPA2, SFTPB, SFTPD, SLC20A1, SLC75A1, SLC7A1, SLC7A5, SLCO4A1, SMAD1, SNAI2, SOCS1, SOCS2, SPOCK1, STAP1, STC1, SUPV3L1, TACC2, TACSTD2, TBC1D9, TCIM, TENT4A, TES, TESK1, TGFB1I1, TIAM1,
TIMP3, TLR4, TM4SF1, TMEM158, TNFSF4, TNIP1, TPSAB1, TPSB2, TRAF3, TRIB2, TRIB3, TRIO, TSPAN4, TXNRD1, USP13, USP7, VEGFC, WDR26, YBX3, ZEB1, ZNF395

Set: Adatanserin
